# Tolazamide

Organism: Homo sapiens
Source: Enrichr library LINCS L1000 Chem Pert Consensus Sigs
Set type: genes differentially expressed after treatment with a drug or compound
Resource: https://maayanlab.cloud/sigcom-lincs/#/Download

Up-regulated or higher (243):
NEK2, SOCS1, IMP3, PLK1, PAEP, TIMP1, SLBP, RAD23B, MS4A3, GPNMB, ATP8B1, KNOP1, AHSP, NARF, SNX13, ORC5, CTSW, RBL2, MXRA7, CPE, ENO2, TOP2A, SIRT3, DPM3, RUNX3,
MRPS2, TARP, SMC1A, PCNA, ARNT2, MT1E, ENTR1, HMMR, MRTFB, NOP2, LPCAT1, ESF1, MUC1, TNFRSF21, RNF125, PASK, LONP2, CDC20, CXCL9, GJA1, ENTPD1, TRIM29, PSMF1, CD320, TPST2,
LYZ, SNRPE, JADE1, DEFB1, RRS1, CRYBG1, TOX3, COBLL1, HNRNPM, MYBL1, RGS1, NOTCH2NLA, CLEC11A, FAM111A, MPZL2, AFF1, GRWD1, DDX3X, HMGB3, CENPX, TBL3, RIN2, CXCL13, ERI2, CBR4,
PLAAT4, NPTX2, MNDA, STC1, PRC1, MUC16, FEN1, FIS1, HBD, NKG7, AZU1, SCNN1A, DNMT3B, CXCL10, ELANE, NUDT1, SMG7, ZBTB18, RNF167, FOXK2, CHMP6, PTGDS, MIOS, MEPCE, PHF8,
ZCCHC2, SFPQ, RRM2, ADI1, USP7, PTGES, PDAP1, CCNA2, FTO, ADIRF, CAV1, EIF3B, S100A8, PCP4, LMNB1, SLC37A4, NCAPD3, UBE2C, FKBP4, RUFY3, CCDC86, CYP2A6, DCXR, CITED2, PRDX2,
BUB1, ZNF593, ZNF573, NXT1, KRT15, KIF18B, CKS2, POLG2, ERMP1, G3BP2, PPL, HMBS, CXCL14, C2CD5, NVL, KPNA2, CTPS1, ADGRF5, CCNF, LGR4, DBF4, MPHOSPH8, GNA11, BRCA1, NUDT4,
GTSE1, CD40, GEMIN4, AURKA, SF3B3, MRPL12, OPN3, DEPDC1, NPTX1, OLFM4, LPAR6, STAP1, PHACTR2, AQP3, WDR74, PNN, TRAPPC3, GEMIN6, TMX4, GZMA, EZR, ALG6, MT2A, IDO1, FOXM1,
GINS1, SLC35F2, CAPN1, C4BPA, CSTA, KIF14, CP, ZNF318, CYBC1, VAMP1, HAUS3, JMJD6, GOLGA8A, INPP5A, KAZN, ARG2, ADARB1, SC5D, DKC1, NUP50, AKR7A2, TENT5C, CDH1, NAA15, STK26,
ST6GAL1, EXOSC4, HOXA10, KRT17, POU5F1B, S100A9, ARL4A, INHBB, BCL2L1, CDK13, ESRP2, TMEM164, CENPF, MRPS34, MMP7, RNASE2, ARHGDIB, SAP30, NPIPB3, HLA-DMB, SUV39H1, MMP9, MORC2, THY1, RBM47,
PRPF4, MET, TFPI2, INSR, CDC25B, DGKZ, ZWINT, APMAP, CTNND1, VEGFA, LSM5, TSPAN12, RAB38, SERPINA1, MCM3, TACC3, PITPNC1, SMAD1

Down-regulated or lower (247):
TGFBI TPD52L1 MTMR11 SRPX2 CCNG1 DNAJC6 FXYD1 FABP5 OAS1 PDE4DIP PADI2 MEOX2 LDB3 EIF1AY CXCL12 SOX10 DCN KLHL41 MYBPC2 PTX3 IER3 AKR1B10 TXNRD1 TNFRSF10B SLC2A10
MYBPC1 ANPEP EIF5A ACTC1 VIM APOBEC2 SQSTM1 ITGAE UGDH DDAH2 MAB21L2 JUN ATF4 PRAME TSPAN7 FBN2 ATP1A2 UCHL1 CHST15 CYB561 THBS2 SMPX HSPB7 SORBS1 ABCA8
DDIT3 SCD5 CLDN3 TNNC1 LAMP3 PNKP SERPINB2 ABCB1 THBS4 NTM MGLL EIF5 MIA MGAT4B ANK2 SERPINA3 IFI6 ADD3 AKR1C3 ITM2A OPHN1 MLF1 ALDH1A1 UGT2B28 RYR1
MRC2 MYH3 CASQ2 PROM1 PRKACA CSRP3 MEF2C AKR1C1 KDM5D SOX11 HLA-DQA1 VCAN BEX4 IFRD2 SLC12A2 E2F2 CDKN1A MYL1 TTN TFG ATP10B CYP2C9 ME1 CTSZ TSPAN8
APOD NQO2 FABP7 TUBB2A EPHB3 CHRNA3 FMO1 PLD3 RAB11FIP1 ATF3 KLF6 DLK1 FBLN5 PMAIP1 TNNI2 VNN1 TNIP1 SELENOW ICAM1 SERPINE2 CYP1B1 COLGALT2 OPTN CXCL8 FABP4
DDIT4 CXCL2 TUBB2B NRCAM CDH19 PGAP1 SYNM SLC7A11 PEG3 ABLIM1 CXCL1 COLEC12 MAP1LC3B TMBIM6 GSTP1 PLA2G2A PNMA2 DHRS7 PHLDA1 CKM RAP1GAP VAT1 EEF1A2 HSPB6 CDK2AP1
BIN1 CXCL3 NEK7 SCG5 MPDZ LRP12 POPDC3 MYOT SCD ATP2A1 TNNC2 TCN1 EPB41L3 RELB IL17RB SERINC1 CD52 GSTM3 WIF1 CXCL5 LHFPL2 SELE MB GPX2 RPS6KA2
FAM171A1 MAGED2 TNNI1 IRF6 ALDH1A2 SRC COL9A3 FMOD IL6 PTPRD AKR1C2 YIPF5 ECI2 GATA6 LGALS4 DOK5 TNXB CYP27A1 IER5 MYL2 SERPINA5 MYOZ2 ZMAT3 ZSCAN18 HERPUD1
ADAMTS1 MYH14 SCRG1 SNX7 FABP1 COL2A1 TCTN2 PRKCQ TNFAIP3 MT1M INHBA SPRY2 LPL JAM2 FN1 KLF4 MFAP2 MOXD1 HMOX1 RBP1 TNNT1 CD34 FHL1 PLAT P2RX4
RUBCNL ACTA1 MYOZ1 DES ADH1B SRPX EPS8L3 G0S2 ACTN2 THBS1 HMGCS2 GPC3 SLN LGALS3BP DIRAS3 MYL3 MYH2 GAS1 MATN2 TPM3 PYGM RPS4Y1
